Organism: Homo sapiens
Source: Harmonizome dataset Tahoe Therapeutics Tahoe 100M Perturbation Atlas
Set type: drug perturbation
Association: gene-drug perturbation associations by differential expression of gene following drug perturbation
Measurement: gene expression by RNA-seq

Increased expression (100):
- HSP90AA1 (heat shock protein 90 alpha family class A member 1)
- TOP2A (DNA topoisomerase II alpha)
- SNX14 (sorting nexin 14)
- MSN (moesin)
- PRELID2 (PRELI domain containing 2)
- NAMPT (nicotinamide phosphoribosyltransferase)
- CHD1 (chromodomain helicase DNA binding protein 1)
- ZNF292 (zinc finger protein 292)
- HNRNPA2B1 (heterogeneous nuclear ribonucleoprotein A2/B1)
- SPAG9 (sperm associated antigen 9)
- CENPF (centromere protein F)
- NUP58 (nucleoporin 58)
- RNF145 (ring finger protein 145)
- SETD5 (SET domain containing 5)
- KTN1 (kinectin 1)
- SREK1 (splicing regulatory glutamic acid and lysine rich protein 1)
- MKI67 (marker of proliferation Ki-67)
- HSP90AB1 (heat shock protein 90 alpha family class B member 1)
- PUM2 (pumilio RNA binding family member 2)
- SET (SET nuclear proto-oncogene)
- HNRNPU (heterogeneous nuclear ribonucleoprotein U)
- WAC (WW domain containing adaptor with coiled-coil)
- TXNRD1 (thioredoxin reductase 1)
- STAT1 (signal transducer and activator of transcription 1)
- NPM1 (nucleophosmin 1)
- VMP1 (vacuole membrane protein 1)
- EXOC6B (exocyst complex component 6B)
- GPRC5A (G protein-coupled receptor class C group 5 member A)
- HELZ (helicase with zinc finger)
- MARCHF6 (membrane associated ring-CH-type finger 6)
- CKAP2 (cytoskeleton associated protein 2)
- FXR1 (FMR1 autosomal homolog 1)
- SMC4 (structural maintenance of chromosomes 4)
- KPNB1 (karyopherin subunit beta 1)
- PCBP2 (poly(rC) binding protein 2)
- P4HA1 (prolyl 4-hydroxylase subunit alpha 1)
- SEPTIN2 (septin 2)
- GBE1 (1,4-alpha-glucan branching enzyme 1)
- YWHAE (tyrosine 3-monooxygenase/tryptophan 5-monooxygenase activation protein epsilon)
- CCNL1 (cyclin L1)
- PABPC1 (poly(A) binding protein cytoplasmic 1)
- ATP13A3 (ATPase 13A3)
- USP37 (ubiquitin specific peptidase 37)
- UBE2G1 (ubiquitin conjugating enzyme E2 G1)
- CEP170 (centrosomal protein 170)
- TPX2 (TPX2 microtubule nucleation factor)
- KIF20B (kinesin family member 20B)
- GOLGA4 (golgin A4)
- ANKRD12 (ankyrin repeat domain 12)
- NAP1L1 (nucleosome assembly protein 1 like 1)
- DGKD (diacylglycerol kinase delta)
- HSPA5 (heat shock protein family A (Hsp70) member 5)
- DIAPH3 (diaphanous related formin 3)
- HMGB2 (high mobility group box 2)
- HJURP (Holliday junction recognition protein)
- ELF2 (E74 like ETS transcription factor 2)
- DERA (deoxyribose-phosphate aldolase)
- TOP2B (DNA topoisomerase II beta)
- RPL11 (ribosomal protein L11)
- PSME4 (proteasome activator subunit 4)
- TUBB (tubulin beta class I)
- HIPK3 (homeodomain interacting protein kinase 3)
- ELOVL7 (ELOVL fatty acid elongase 7)
- NBAS (NBAS subunit of NRZ tethering complex)
- SMAD3 (SMAD family member 3)
- KDM6A (lysine demethylase 6A)
- ANKRD28 (ankyrin repeat domain 28)
- AHCTF1 (AT-hook containing transcription factor 1)
- MRE11 (MRE11 double strand break repair nuclease)
- UTRN (utrophin)
- CCDC91 (coiled-coil domain containing 91)
- MIS18BP1 (MIS18 binding protein 1)
- RACK1 (receptor for activated C kinase 1)
- NCOA6 (nuclear receptor coactivator 6)
- SFXN1 (sideroflexin 1)
- PDGFA (platelet derived growth factor subunit A)
- PHC3 (polyhomeotic homolog 3)
- OLA1 (Obg like ATPase 1)
- HSPD1 (heat shock protein family D (Hsp60) member 1)
- PPP4R4 (protein phosphatase 4 regulatory subunit 4)
- LUC7L3 (LUC7 like 3 pre-mRNA splicing factor)
- ARRDC3 (arrestin domain containing 3)
- CKAP2L (cytoskeleton associated protein 2L)
- CENPE (centromere protein E)
- RPRD1B (regulation of nuclear pre-mRNA domain containing 1B)
- RAB6A (RAB6A, member RAS oncogene family)
- HNRNPM (heterogeneous nuclear ribonucleoprotein M)
- PPP2R5C (protein phosphatase 2 regulatory subunit B'gamma)
- TFG (trafficking from ER to golgi regulator)
- ANLN (anillin, actin binding protein)
- UIMC1 (ubiquitin interaction motif containing 1)
- NCEH1 (neutral cholesterol ester hydrolase 1)
- CDK19 (cyclin dependent kinase 19)
- UBAC2 (UBA domain containing 2)
- SOD2 (superoxide dismutase 2)
- ZNF670 (zinc finger protein 670)
- CKAP5 (cytoskeleton associated protein 5)
- SMYD3 (SET and MYND domain containing 3)
- CIRSR (corepressor of RBPJ and splicing regulator)
- TCEA1 (transcription elongation factor A1)

Decreased expression (100):
- TMSB10 (thymosin beta 10)
- IGFBP3 (insulin like growth factor binding protein 3)
- PRKCA (protein kinase C alpha)
- HMGA2 (high mobility group AT-hook 2)
- LOC112694756 (uncharaterized LOC112694756)
- PHLDB2 (pleckstrin homology like domain family B member 2)
- LDHA (lactate dehydrogenase A)
- PLOD2 (procollagen-lysine,2-oxoglutarate 5-dioxygenase 2)
- SLC38A2 (solute carrier family 38 member 2)
- ZBTB20 (zinc finger and BTB domain containing 20)
- INTS6 (integrator complex subunit 6)
- DST (dystonin)
- IGF2 (insulin like growth factor 2)
- VCL (vinculin)
- SVIL (supervillin)
- SEMA3A (semaphorin 3A)
- DPYD (dihydropyrimidine dehydrogenase)
- EGR1 (early growth response 1)
- ARHGEF28 (Rho guanine nucleotide exchange factor 28)
- PTMA (prothymosin alpha)
- SEMA3C (semaphorin 3C)
- BICD1 (BICD cargo adaptor 1)
- TPT1 (tumor protein, translationally-controlled 1)
- EFNA5 (ephrin A5)
- KCNMA1 (potassium calcium-activated channel subfamily M alpha 1)
- SERPINE2 (serpin family E member 2)
- UGGT2 (UDP-glucose glycoprotein glucosyltransferase 2)
- HDAC9 (histone deacetylase 9)
- AHNAK (AHNAK nucleoprotein)
- MACF1 (microtubule actin crosslinking factor 1)
- ZNF609 (zinc finger protein 609)
- IL1RAP (interleukin 1 receptor accessory protein)
- MBD5 (methyl-CpG binding domain protein 5)
- VIM (vimentin)
- ZSWIM6 (zinc finger SWIM-type containing 6)
- ATM (ATM serine/threonine kinase)
- MARCKS (myristoylated alanine rich protein kinase C substrate)
- FMN1 (formin 1)
- PARD3 (par-3 family cell polarity regulator)
- IMMP2L (inner mitochondrial membrane peptidase subunit 2)
- SRGAP1 (SLIT-ROBO Rho GTPase activating protein 1)
- EGFR (epidermal growth factor receptor)
- RAI14 (retinoic acid induced 14)
- DENND5B (DENN domain containing 5B)
- NT5E (5'-nucleotidase ecto)
- ETV6 (ETS variant transcription factor 6)
- ATG7 (autophagy related 7)
- CD55 (CD55 molecule (Cromer blood group))
- TMEM123 (transmembrane protein 123)
- SPTAN1 (spectrin alpha, non-erythrocytic 1)
- TTC17 (tetratricopeptide repeat domain 17)
- MKLN1 (muskelin 1)
- DDX5 (DEAD-box helicase 5)
- ENO2 (enolase 2)
- HIVEP2 (HIVEP zinc finger 2)
- ATG10 (autophagy related 10)
- FNIP1 (folliculin interacting protein 1)
- RERE (arginine-glutamic acid dipeptide repeats)
- NLK (nemo like kinase)
- SAMD4A (sterile alpha motif domain containing 4A)
- SLC25A37 (solute carrier family 25 member 37)
- DYNC2H1 (dynein cytoplasmic 2 heavy chain 1)
- NEDD4L (NEDD4 like E3 ubiquitin protein ligase)
- AGAP1 (ArfGAP with GTPase domain, ankyrin repeat and PH domain 1)
- AKAP13 (A-kinase anchoring protein 13)
- GPC6 (glypican 6)
- TRPC1 (transient receptor potential cation channel subfamily C member 1)
- PTPRK (protein tyrosine phosphatase receptor type K)
- CACNA2D1 (calcium voltage-gated channel auxiliary subunit alpha2delta 1)
- TCF12 (transcription factor 12)
- GNB1 (G protein subunit beta 1)
- TBCA (tubulin folding cofactor A)
- SCD (stearoyl-CoA desaturase)
- RAD51B (RAD51 paralog B)
- ACTN1 (actinin alpha 1)
- LPP (LIM domain containing preferred translocation partner in lipoma)
- PRSS23 (serine protease 23)
- ERBIN (erbb2 interacting protein)
- BPTF (bromodomain PHD finger transcription factor)
- VPS13C (vacuolar protein sorting 13 homolog C)
- ATXN1 (ataxin 1)
- TNRC18 (trinucleotide repeat containing 18)
- MAML2 (mastermind like transcriptional coactivator 2)
- COL5A1 (collagen type V alpha 1 chain)
- TIAM2 (TIAM Rac1 associated GEF 2)
- PKM (pyruvate kinase M1/2)
- SDC4 (syndecan 4)
- H1-0 (H1.0 linker histone)
- PRR16 (proline rich 16)
- GPC5 (glypican 5)
- FTH1 (ferritin heavy chain 1)
- SATB2 (SATB homeobox 2)
- ACTG1 (actin gamma 1)
- ITCH (itchy E3 ubiquitin protein ligase)
- TAOK1 (TAO kinase 1)
- PRH1 (proline rich protein HaeIII subfamily 1)
- ARHGAP35 (Rho GTPase activating protein 35)
- SRRM2 (serine/arginine repetitive matrix 2)
- ZKSCAN1 (zinc finger with KRAB and SCAN domains 1)
- NALCN (sodium leak channel, non-selective)

Gene set: Procainamide (hydrochloride)_SW 1271
Procainamide (hydrochloride) perturbation in SW 1271 cell line (Tahoe Therapeutics)
